Set: NSC-94258
Species: Homo sapiens
Database: Enrichr library LINCS L1000 Chem Pert Consensus Sigs
Set type: genes differentially expressed after treatment with a drug or compound
Resource: https://maayanlab.cloud/sigcom-lincs/#/Download

Up-regulated or higher (246):
ABCB6 ACOX2 ACSL1 ADCK2 ADO ADORA2B AGT AKAP1 ALB AMPH AP5M1 AREG ARF4 ARHGEF3 ARID4B ASCC3 ATP5PF AVL9 BEX1 BPIFA1 BSG BTK C3 CA12 CASP2
CASP8 CCDC88A CCL20 CCND2 CDC42EP3 CDK16 CEACAM6 CES1 CFB CHRM3 CLDND1 CLIC4 CNIH1 CNPY3 COL11A1 COL4A5 COL4A6 COMT CP CPB1 CPD CRH CRIP1 CRYBG1 CST1
CSTA CTNNB1 CTSH CTTN CXCL13 CYB5A CYCS DCTN4 DEFB1 DMAC2L DNAJC12 DNAJC15 DSG2 DUSP7 ECM1 EDEM3 EFR3A EGLN1 EIF2S3 EIF4G1 ELK3 ENC1 ENOPH1 EPHX1 F13A1
FAM3C FAP FGA FGB FGG FXYD5 GALNT12 GCLM GDF15 GNL3 GOT2 GPI GPRC5A GRIA2 GTF2H5 GTF2I HES1 HP IL20RA INSR IPCEF1 IPO13 KDM6A KRT13 KRT18
KRT19 KRT23 KRT5 KRT6A LAMC1 LAP3 LBH LCN2 LDB3 LEF1 LGALS8 LRP5 LY86 LYPLA1 MAGEA12 MAGEA3 MAGEA6 MAOA MAPKAPK5 MB MED24 MGAT2 MICALL1 MKNK1 MMP11
MOXD1 MRPL33 MSRA MTA1 MUC16 MUC5B NACC2 NCSTN NDUFB1 NFE2L2 NKX2-2 NKX3-1 NMD3 NNMT NPRL2 NPTN NR2F6 NRN1 NT5E OAS1 OLA1 P4HA1 P4HTM PADI3 PANK3
PAPSS1 PATZ1 PCDH17 PCSK6 PCTP PDHX PDIA4 PDIA5 PDZK1IP1 PERP PIGB PIP PLPP2 PLVAP POSTN PPL PRDX4 PRKCD PRPS2 PSMD3 PTN PUDP RAB11A RAMP1 RAP2C
RARRES1 RIPOR2 RNASE6 RNF6 RNPEP RPS5 RRM2 S100A2 S100A7 S100A8 S100A9 SATB2 SCAMP1 SCARB1 SCARB2 SCNN1A SERPINA1 SERPINF1 SERPINI1 SESN1 SFTPA2 SH3YL1 SHB SHROOM2 SLC11A2
SLC16A1 SLC1A3 SLC25A6 SLC30A1 SLC35A3 SLC35F2 SMC1A SP3 SPATS2L SPINK1 SPRED2 SPRR3 SSX1 STEAP3 STUB1 STX1A STXBP2 SYNE2 SYT1 TASOR TBXA2R TCL1A TF TGM2 TIMM9
TLR4 TMEM158 TNFRSF10B TNS3 TOP2A TSPAN5 TUBB6 TUBG1 UBA1 UBE3B UPK1B UPK3B UQCR11 VCAN VDR VWA8 WASF1 YBX3 YWHAE ZBTB38 ZNF318

Down-regulated or lower (246):
LGR4, ZC2HC1A, GPM6B, GULP1, EDN3, OGN, NAV2, ATP6V0B, POLR3G, AKR1C1, TSPO, CST7, MGLL, DCLK1, CRABP1, IL1R1, PKIG, MMP3, KLF6, NECTIN3, DIRAS3, NRCAM, ABCA8, OAT, KLHL21,
SELENOW, BEX3, ERG, FCHO1, FABP4, CLIC3, PON3, ATP9A, SERPINB1, PAPSS2, EEF1A2, CDH2, INHBA, VASH2, CPS1, EGR1, XPNPEP1, GALC, TAC1, NDEL1, CLC, PRSS3, PTGER4, BMP6, POGLUT2,
ATP1A2, VNN1, PSMD5, PLP1, TUBA1A, RYR1, SST, CSRP2, RFNG, CAV2, TMEM126B, MGP, SPARC, SEMA6A, TFDP2, NPC1, TUBB2A, NAP1L2, CHMP6, DKK3, ID4, MUC2, GPNMB, F2RL1, TRIM36,
ARMCX2, PDGFD, CTNND1, DNAJB1, ARMCX1, BCAT1, RAB3B, DUSP1, CKS2, DMD, TUBA4A, BASP1, ANXA3, ADGRG6, DLK1, FGF2, UGDH, NEDD9, EIF5A, ATP2A3, ANPEP, NAB2, CAPN6, AURKB, EIF5,
PBXIP1, LCMT1, DMTF1, SMARCA1, CSRP1, PLIN2, EFEMP1, NR4A1, TCEAL2, PKP1, NSG1, GAL, S100A6, THBD, TSPYL5, GSTM3, PLEKHM1, PHACTR2, POLD4, ALOX15B, ALDH1A1, MPPED2, RELN, HSPH1, TIPARP,
MALL, TOR1A, DHDDS, KIF1B, SORBS1, PLCB3, PXDN, SERPINB5, RNF167, MFAP2, IGSF1, EDNRB, SLC27A3, PCK1, ICAM2, FOSB, ARHGEF10, JAK1, GBP1, ARMCX6, MLF1, MLLT3, TPD52L1, CXCL12, UCHL1,
BGN, PPARD, EGR3, ZSCAN18, AOPEP, NUP107, ALDH1A3, BDH2, CLIC2, HSPA2, MT1E, IFRD2, IFI27, FBXO2, IL2RG, C7, NMU, NOLC1, EZR, CYBA, CCND3, MDK, CD55, SCG5, RPS4Y1,
ATG2A, TMEM41B, ANXA1, SLC35E3, TENT5A, MCL1, PFKFB3, MAF, RRAGC, AKIRIN1, RPA3, MT1H, TFPI, SPON1, NEFM, SGK1, CA2, CTBP2, HSPA1A, WBP1L, SPARCL1, SFRP4, CEP57, RBMS1, VCAM1,
PTPRCAP, ID3, VAT1, RAP1B, TSC22D2, FGFR4, MPO, ZIC1, FGFR1, ABLIM1, HMOX1, OLFM4, STMN2, PKIA, NOTCH2NLA, CXCL14, TPBG, TRO, DSG1, TUFT1, CCNL1, CPM, MEIS2, CDKN1C, KLF2,
PENK, RGS5, DLX2, CADM1, MATN2, SCUBE2, FNBP1L, JUNB, CD40, NEFH, STOM, LMCD1, GREB1, AKR1C2, WWTR1, MT1M, ADGRL2, CD59, RTN2, SIK1, DNMT3B
